# Markers Of Medial Geniculate Complex In Dorthal Thalamus PMID22996553

Organism: Mus musculus
Source: Enrichr library HDSigDB Mouse 2021
Set type: gene signatures collected for Huntington's disease research
Resource: https://www.hdinhd.org/

Genes (17):
Tekt3, Vamp1, Proc, Npnt, Plscr5, Irx2, Mc4r, Tfap2d, Stac, C1qtnf12, Igfbp4, Ebf3, Gata2, Ush2a, Bnc2, Trappc3l, Ccdc39

Study: PMID:22996553
